# Succinylcholine-Chloride

Organism: Homo sapiens
Source: Enrichr library LINCS L1000 Chem Pert Consensus Sigs
Set type: genes differentially expressed after treatment with a drug or compound
Resource: https://maayanlab.cloud/sigcom-lincs/#/Download

Up-regulated or higher (248):
ABCA8, ABCG2, ADA, ADAM19, ADCY2, ADGRL2, ADH1B, ADIRF, AHNAK2, AHSA1, AHSP, ALAS2, ALDH1A2, ALDH7A1, APOO, ARMCX2, ATP6V1D, AVPI1, AXL, BACE2, BCL11B, BEX1, BTG3, C2CD2, C7,
CADM1, CAMK2N1, CAP2, CARMIL1, CASP7, CCNE1, CCR7, CD1E, CD40, CD9, CDC20, CDCA4, CDKN1B, CIAO3, CKB, CLC, CLTB, CLU, COBLL1, COLEC12, CPA3, CPE, CRABP2, CRLF1, CRNKL1,
CSGALNACT1, CSRP2, CST6, CXADR, CYP1B1, CYP4B1, DDHD2, DEFB1, DNAJA3, DNTT, DUOX1, DUOX2, DYNLT3, EFHD1, EHD3, EMP1, ENO2, FADS2, FAM171A1, FEN1, FN1, FNBP1, FOXF1, FOXG1, FSD1,
GAS1, GATA2, GJA1, GNAS, GOLM1, GPC4, GPM6B, GPR137B, GPR161, GSPT2, GSTO1, GSTZ1, HACD1, HBD, HDGFL3, HERC5, HERC6, HEY1, HMG20B, HMGCS1, HNRNPM, HOXB2, HOXC10, HSPA8, HSPB8,
HUWE1, ID1, ID3, ID4, IFI44, IFI44L, IFI6, IFIT1, IFIT3, IFIT5, IGFBP2, IGFBP6, IKZF1, IL1R1, ISG15, ISYNA1, ITIH5, ITSN1, JADE3, KDM3A, KIAA0753, KMT2A, KRT13, L1CAM, LAMB1,
LAMP3, LAP3, LGALS3BP, LTB, LTBP1, LXN, MAGEA3, MAGED2, MATN2, MEIS2, METRN, MFAP3L, MFSD12, MINPP1, MMD, MPO, MREG, MRTFB, MSMB, MX1, MXI1, NCAPD3, NDN, NEBL, NEFH,
NEO1, NME1, NME4, NOTCH1, NPTX2, NUP85, OLFM1, PALLD, PAPSS2, PASK, PDCD6, PF4, PFKFB3, PIK3C2B, PIN4, PJA1, PLCL1, PLPP3, PLXNA1, PNMA8A, POPDC3, PPBP, PPOX, PRDX2, PRG2,
PRPF4, PRPS2, PSMD1, PTK2, PYGB, QPCT, RAI2, RBBP7, RBM10, RBM34, RBP1, RCN1, RND3, ROBO1, RPS4Y1, RSAD2, S100A8, S100A9, SCG2, SCML1, SCRG1, SDC3, SDC4, SELENOP, SELP,
SEMA4C, SERPINB3, SERPINB4, SERPINB9, SHROOM2, SLC24A3, SLC38A1, SLC4A1, SLC7A1, SMAD1, SMOX, SORD, SST, STAM, STK26, STON1, SUPV3L1, SYT17, TBC1D16, TCEAL9, TCTN3, TIAM1, TMEM100, TNC, TPSAB1,
TPSB2, TRAF1, TSPAN7, TUBA1A, TUBB2A, TUBB2B, TUBB3, TUBB4B, TXNDC9, UAP1, UBA1, UBQLN2, UPK1B, USP11, USP18, USP7, VIM, VWA5A, WNT5B, XAF1, ZNF331, ZNF586, ZSCAN18

Down-regulated or lower (248):
ABCC6, ACAA1, ACTA2, ADCY9, ADGRF5, ADI1, AGT, AGTR1, AK1, AK5, AKR1C1, AKR1C2, AKR1C3, ALB, ALCAM, ALOX5, ALOX5AP, AMDHD2, APBB2, APH1A, APOBEC3B, ARF4, ARL4A, ATP6V0E2, BCAT1,
BHLHE41, BIK, C2CD5, CACNA1D, CALB1, CALML5, CAPN2, CASP4, CD33, CEACAM6, CEP57, CHIC2, CLEC11A, COL15A1, COL3A1, COQ8A, CPB1, CRISP3, CST7, CTSH, CTSS, CTSZ, CX3CR1, CXCL12, CXCL9,
CYBA, CYP24A1, DCLK1, DDX42, DIAPH2, DLK1, DPYS, DPYSL2, DUSP10, E2F2, EIF5, ELF3, ENTPD3, EPCAM, EPS8, ETNK1, F2RL1, FBP1, FCER1G, FGF13, FGL2, FLT3, FST, FTH1, FUT8,
GALNT3, GGT1, GLS, GOLGA8H, GPD1L, GPX2, GTF3A, HLA-DQA1, HLA-DRA, HMGCS2, HOMER3, HOPX, HP, HSD17B11, HSD17B2, IARS2, ICAM2, IFRD1, IL17RB, IL20RA, IL32, INPP4B, IRS1, ITGAM, ITGB2,
ITGB4, JCHAIN, KCND2, KCNS3, KIF20A, KLF11, KLF2, KLF4, KLHL41, KRAS, KRT14, KRT23, KRT7, LAMC1, LAPTM5, LILRA2, LRIG1, LRP2, LRRC31, LSM5, MAP7, MAST4, MB, MEF2C, MET,
MGAM, MKNK2, MLPH, MME, MMP7, MNDA, MRPL3, MS4A4A, MSRB1, MT1F, MTCL1, MTMR11, MUC5B, MXRA7, MYBPC2, MYLIP, MYOT, NAA16, NKG7, NNMT, NOX4, NPRL2, NR3C1, NRP1, NSMAF,
OXTR, P2RX4, P4HTM, PARP8, PCSK6, PDGFD, PDGFRA, PELI2, PER3, PERP, PHLDA1, PIP, PLAAT3, PLAAT4, PLAC8, PLAT, PLEKHA5, PLK2, PLSCR3, PLSCR4, PNMA2, PODXL, PON3, POU2AF1, PPARG,
PPFIBP1, PPP1R15A, PRSS3, PTP4A3, PTX3, PYCARD, QPRT, RAB29, RASSF4, RGCC, RHOB, RMND1, RNF167, RPS6KA5, S100A4, S100A6, S100P, SCGB1D2, SCGB2A2, SCUBE2, SERPINA1, SERPINA5, SERPINB1, SERPINB2, SERPINB5,
SFN, SFTPA2, SH3YL1, SKAP2, SLC1A1, SLC25A36, SLC2A5, SLC43A1, SLCO1B3, SORBS2, SPATA20, SPCS1, SPINK1, SPINT1, SPP1, ST6GALNAC2, STAR, STC2, STIMATE, SUCLG2, TACSTD2, TAGLN, TCEAL1, TFF1, TFF2,
TFF3, THOC7, THUMPD2, TIMM9, TM2D3, TMEM176A, TMEM176B, TMEM38B, TNFSF10, TNFSF13, TNFSF4, TNNC1, TNNC2, TNNI1, TNNT1, TNS3, TRIM24, TSC22D2, TYRP1, UGDH, UGT2B28, WASHC4, YBX3
